Gene set: CPC007 A375 24H-azathioprine-10.0
Species: Homo sapiens
Database: Enrichr library LINCS L1000 Chem Pert
Set type: genes differentially expressed after treatment with a drug or compound
Resource: https://clue.io/

Up-regulated or higher (124):
THAP11 ALOX5AP IL22RA1 C2CD5 HUS1 ZNF839 ZNF365 SPICE1 TAX1BP1 TALDO1 CAPN9 NTS TOR1AIP1 BTF3P11 MAGOHB NBR1 PRR14 NR0B1 ASAP2 AFF1 ATP2B1 ALG12 ALDH3A2 RPS6KB1 DMWD
CMPK1 SLC27A3 KAT7 NCAPD2 UCP3 C10orf95 INTS9 FERMT2 DPF2 GRID2 ALDH7A1 KHDRBS3 HUNK PREPL ITGBL1 GABRA3 NCKAP1 NUBP2 PGAM1 MAP2K2 FBXO9 NR0B2 PPP1CA CD7 WASHC3
DTNA NCR1 DKFZP434A062 AURKA EXT1 CHAC1 ASRGL1 AP1S1 PRY UBE2C LDAH ADCY2 FOXM1 IGLV6-57 APEH PTMA ZNF821 NPHP4 PRPF40A HFE MAPRE3 DECR2 KPNB1 MEIS3P1 ATP1B1
ITPR1 IQCH NEU2 TANC2 NRXN2 ZRSR2 KCNQ2 CNMD ZNF335 NRTN MLEC CDC14A PSME4 C5 PIGF IL16 LSM14A MT1G CRTAP CDH3 HAVCR1 HTRA1 ARID4B ZNF107 CEP76
ITGB5 COMT DICER1 NSDHL ZNF83 OSBPL7 INHBE MTMR7 DHTKD1 ZNHIT1 NCR3 NRSN2 RELB UBR7 ZNRF4 YIPF1 ZNF93 INO80B SIGLEC8 POLR2I LGR5 TM4SF1 MARS1 TBC1D1

Down-regulated or lower (43):
ABCC6, ABCD1, ACOT13, ADCY2, AKAP7, ALDH6A1, AP1M2, APOC4, ARHGAP15, ARL4D, ARMCX6, ASGR2, BIRC3, BLK, BRCA2, C19orf53, CADM4, CAPZB, CD84, CDC14B, CEP135, CHD3, COL10A1, CTTN, CYP2C9,
CYP2D6, EGR1, ELL2, ENPP1, ERG, G6PC2, GINS2, HLTF, HSPH1, MAMLD1, MELK, PCM1, PIP4K2B, RPN1, RUVBL1, STAT5B, TMEM230, ZNF451
